# K562 CELECOXIB 10NM 24H

Organism: Homo sapiens
Source: Enrichr library Sciplex Drug Perturbation Signatures 2025
Set type: genes differentially expressed after treatment with a drug or compound
Resource: https://jaspar.elixir.no/

Up-regulated or higher (499):
LARP4B TXNIP ATF7IP IGF1R SLC5A3 PTPN4 TPR TMEM41A EMC3 SF3B3 TCTN3 FBXO9 ELP4 HSCB CEP350 EEIG2 PKIB SON WDFY3 STRN3 KATNIP TNFRSF10A BTBD9 IQGAP2 YWHAE
DSCAM MYCBP2 PRAME NUP214 AHI1 EHBP1 TLN1 RALY F2R ARL5A DDHD2 RPS21 MFF USP54 KRTAP11-1 FAM13A RPL7L1 CLTC ZNF142 PDIA5 RPL3 MAPK1 UBAC1 RBM4 RECQL4
RPL32 BCAS3 LIMA1 PLK4 SCMH1 RPRD1A FAT1 P2RX1 IFI6 PCCA ST3GAL1 MYO18B KIF1C FBH1 LRIF1 DGLUCY CMC4 UBA6 HNRNPA3 MTDH MKNK2 AGAP1 FCHSD2 NCAPG PCNX4
REV3L ZC3HAV1 WWOX DCAF7 GTSF1 KMT2C RFC3 BCKDHB SNX13 BUB3 SPAG9 BRD4 MEIS2 FAM120A ENSA PCMT1 NLN PCBP2 TMEM248 ZMPSTE24 SFXN1 NF1 CDYL PTPRS CDK13
CTSC RNF157 ZFP91 SLC25A3 STRBP PPP1R9B NACA SEMA3A JARID2 LONP2 EHMT2 AFF4 LDHB FTL HDAC2 TCF12 RPS10 U2SURP SUPT6H TASOR2 XPO1 CCSER2 RCC1 RNASEH1 TRNT1
NFATC2IP ERBIN SEC22A STRIP2 H2BC5 HSPA5 TPT1 RNF145 ATP6V0A2 PUM2 ZC3H6 GTF3C2 HEMGN SATB2 TMEM165 KIF4A CERT1 CYRIB PRRC2B TTC19 MCU CDKAL1 RAB22A NPLOC4 SPI1
OPA3 ANAPC16 MOSMO LTAP1 CPEB4 POLG2 CAPZB STAT5B SNRPB HBG1 PRP4K NAP1L1 ASXL2 MSMO1 ZNF654 SDHB FBXO11 ZNF292 RPS23 ADI1 LARP1 RPS13 PRELID2 GDNF SRP68
SIPA1L1 SLC38A1 GALNT5 SPG11 NUP58 RUVBL2 PIK3C2A MYO1D DEPDC1B VPS13B SUMF1 ERGIC2 SEL1L3 CHCHD3 ARID3A IL15RA SQSTM1 XPR1 MACO1 USP34 WDR62 SMG1 LSM2 CDK5RAP2 ZNF106
MAP4K3 NUFIP2 RPL14 SNX4 HAUS2 TTC3 TRIM44 ATXN3 GABRG3 BIRC6 WWP1 CMIP NAMPT TBC1D5 GYPE ACSL3 FOXO3 SLC38A5 PRMT2 MRPS35 LARP1B TAF15 ZFPM2 NUDC FYCO1
CCM2 LGR4 PTPN1 MECR ARFGAP2 PACS1 MTMR3 LYPLA1 SIRAL2 MCM3AP TTLL12 INPP4A OXNAD1 PPP4R3B MYO1E BLVRB AP3M1 TENT2 SFMBT2 C1QBP EIF4G3 SLC12A2 EPN2 PSMD14 SARAF
SRSF10 HERC1 ITFG1 MCM9 DLGAP5 ZEB1 BCR CUX1 PTPN11 GK5 RPS5 RAP1B SRRM2 BRCA1 PHF14 KMT2E TAF1 TMEM181 TRAPPC9 DDX6 QPRT PDIA3 POM121 ARHGAP18 PHIP
HMGA1 MTFMT VDAC3 ABL1 RPL23 FASTKD4 FAM120B ARHGAP24 ZNF41 ESYT1 CCT7 CENPP HNRNPA1 IPO11 FBXL17 RAD51B CDH12 RAPGEF1 FRS2 TTF1 FKBP14 STIP1 DNM2 OGT HM13
WWP2 BPTF FMNL3 FLYWCH1 NBAS INTS9 TMC6 MBOAT2 MYO3B RRBP1 ANAPC7 MYSM1 ANP32A PIP4K2A TNIP1 ZKSCAN1 HSP90AA1 GATAD1 ANXA11 PDE4D ATXN7L1 ZNF652 RPS16 TMEM242 TGFBR3
ZBTB35 MSH3 SYK ATP5MG MYH9 MLLT10 PHGDH DBF4 ATG10 WBP2 RPAP2 XRRA1 SACK1D ZNF644 CD2AP MRS2 BSG MAPK6 RPS3 ABCF1 LTBP1 PNISR RNASE3 UBE2M RHAG
ASXL1 AOPEP SNX29 ARPP19 DNAJC24 RAB2A CUL1 TRAPPC13 ELF2 UBXN7 CHD4 ATXN2 TRAK1 H2AC6 GPCPD1 SETD5 H2AZ1 TMEM267 HSP90AB1 ST7L CAPZA1 LETM1 CMPK1 MUSK RNGTT
PPM1B SNX6 GCN1 PTPRJ POLK UBXN4 MRPS34 RPS6KA3 NGLY1 TRPS1 CPPED1 GAPVD1 AP1S2 NAE1 UGGT1 RAB10 EIF1AX RNF181 TMEM273 JUP BLM SET SS18 GCNT2 CEP135
PMM2 GANAB DIP2A UBR2 PRDX5 WDR70 RERE MAP4K4 PDE3B SCAF8 CFDP1 SLC39A11 NCOA2 MRPS25 DYNC2I1 SYMPK DIDO1 CAND1 SLC2A3 MICALL2 TMEM59 UBE2R2 CATSPER2 CLOCK ATP1A4
RPL18 DMWD NUCKS1 NCOA3 ZNF124 RAPGEF2 MAP4 ZNF83 COPA PDCD2 UGCG CEP192 NARS1 HUWE1 CLSPN MTREX AFG2A PSMA1 HDAC1 GOLGA4 FARSB HAT1 SKA2 ASCC3 COX5B
ARID1A SP3 ARL15 PARD3 PCGF6 HLCS ATE1 LRIG2 STK24 MAP3K20 OSBP EGLN1 RABEP2 AK1 ANXA2 SMIM44 SDHC DARS1 PHF3 SCLT1 NUP62 P4HA1 THRB CTCF PRKDC
CEP131 TTC17 LSM14A UBE2O CNST RPS8 PRPF40B MGRN1 SLC30A5 LNPK GAPDH KCMF1 ZNF398 CCNY ST8SIA6 ELAPOR2 STAM INO80 FHIT EXOC6B REEP3 LOC112694756 RHOBTB3 TRRAP

Down-regulated or lower (496):
AAK1, AARS1, ABCB8, ABCC1, ABCC5, ABCF2, ABHD5, ACBD3, ACSL4, ACTN4, ACTR2, ACTR3C, ADAM17, ADGRE5, ADGRV1, ADNP, AIG1, AKAP9, AKIRIN1, ALDH1A2, AMBRA1, AMOTL1, ANK3, ANKIB1, ANKRD17,
ANKRD28, ANTXR2, ANXA1, APOO, ARF1, ARHGAP6, ARHGEF2, ARL6IP6, ARL8B, ASH1L, ASPH, ATG7, ATP1B3, ATP6V1H, B4GALT5, BAIAP2L1, BCL2L1, BIN3, BLTP3B, BMPR1A, BRWD1, BTAF1, BTBD7, BUB1, BZW2,
C2CD5, CALU, CANX, CAPRIN1, CARD11, CARS1, CASP8AP2, CBFA2T3, CCAR1, CCDC138, CCDC14, CCDC47, CCDC57, CCDC91, CCND3, CDC25C, CDC27, CDC73, CEBPZOS, CELF1, CENPC, CENPF, CENPK, CEP290, CERS6,
CFH, CHD8, CHD9, CHMP1A, CKAP5, CLASP2, CLIC1, CNKSR3, CNOT2, COA1, CORO2A, CPEB1, CPED1, CREB3L1, CRKL, CRLF3, CRTC1, CSMD1, CSNK1A1, CTBP2, CTDSPL2, CTNNA1, CUL3, CUTA, CWC27,
CYB5R4, DCAF1, DCAF12, DCAF6, DCHS2, DENND5A, DHX36, DIAPH1, DIP2B, DLGAP3, DMD, DNAJC11, DNAJC6, DNM1L, DRC8, DSTYK, DTL, DTNBP1, DYNC1H1, DYRK1A, E2F3, ECPAS, EDEM3, EFTUD2, EIF2B3,
EIF2S3, ELOF1, EPB41, EPRS1, EPS15, ERI3, ESRRB, ETFA, FAF1, FAF2, FAM117A, FAM135A, FAM171A1, FAM222B, FBXL13, FBXL20, FBXO42, FBXO46, FBXW7, FERMT3, FKBP5, FLNB, FOXN2, FXR1, GABRE,
GALNT15, GART, GATD1, GBE1, GCLM, GFOD1, GFPT1, GGNBP2, GIGYF2, GIPR, GLO1, GLUL, GORASP2, GPATCH8, GPBP1, GPC5, GRAP2, GRIN2D, GRK3, GSR, GTF2IRD1, GTSE1, GYS1, HBG2, HDHD3,
HEATR1, HERC2, HMBOX1, HNRNPLL, HPCAL1, HS2ST1, HSPA4L, HSPD1, IL16, IQGAP1, ITCH, ITGA5, ITPR1, ITSN2, JMJD1C, JPT1, KCNQ5, KDM5B, KDM6A, KHDRBS1, KIAA0319L, KLHDC10, KLHDC4, KLHL22, KNL1,
KPNA1, LBR, LCORL, LDHA, LDLR, LEPROT, LIMD1, LMNB1, LNX1, LRP12, LRP8, LYAR, LYN, MACC1, MACF1, MAD1L1, MADD, MAML2, MAP3K5, MARCHF3, MARK3, MAST2, MBD4, MBNL1, MBOAT7,
MCAM, MDN1, MECP2, MED13, MFN2, MKLN1, MOB3B, MORF4L2, MPV17, MPZL1, MSL2, MTCL1, MTCL2, MTG2, MTHFD1L, MTIF2, MTX2, MVD, MXI1, MYB, N4BP2L2, NAA50, NALF1, NASP, NAV1,
NCAM2, NCKAP1, NCOA1, NCOR1, NDRG3, NDUFA1, NDUFAF6, NEDD4, NEDD4L, NEK7, NFATC3, NIPBL, NPEPPS, NR2F6, NR3C1, NR6A1, NSD1, NSMCE2, NUMB, NUP210, NUP98, NVL, OSTM1, OTUD7B, P3H1,
PABPC1, PACSIN2, PAFAH1B1, PAIP2, PANK3, PARD3B, PARN, PCED1B, PCM1, PCSK7, PDE8A, PDIA4, PDLIM5, PDXDC1, PEX14, PFKFB4, PGRMC2, PHACTR2, PHF20, PHLPP1, PHTF1, PHTF2, PIK3CA, PITRM1, PLCL1,
PLOD1, PNPT1, POLR1A, PPARD, PPHLN1, PPIP5K2, PPM1D, PPM1E, PPP6R2, PPP6R3, PRCC, PRKACB, PRKAR2B, PRKCA, PRKCSH, PRKX, PRMT3, PRPF38B, PRPF40A, PTBP3, PTGES3, PTH2R, PTP4A2, PTPN12, PTPN7,
PUM1, QKI, QRICH1, RAB11FIP1, RAB28, RABEPK, RABGAP1, RABGAP1L, RAD9A, RANBP10, RBM15, RBM20, RBM6, RC3H2, RCOR1, RDH11, RDX, RFWD3, RHCE, RHOA, RHOH, RHOT1, RINT1, RIPOR3, RLF,
RNF115, RNF121, RNF168, RNF19A, RNF214, RNF217, RNPS1, RPL12, RPL19, RPL27A, RPL37, RPL37A, RPN1, RPN2, RPS15, RPS6, RPS6KC1, RPTOR, RSBN1L, RSRC1, RTN4, RTTN, SACK1A, SAMD8, SAMSN1,
SCAI, SCAND3, SCARB2, SCART1, SCFD2, SEC24D, SERINC5, SFPQ, SGMS1, SHTN1, SIK3, SINHCAF, SLA2, SLC16A1, SLC19A1, SLC25A17, SLC25A21, SLC2A1, SLC30A7, SLC35D1, SLC38A10, SLC38A2, SLC3A2, SLC6A6, SLC6A8,
SLC7A11, SLC7A5, SLC9A1, SLMAP, SMAD3, SMAD6, SMAP1, SMARCA4, SMARCC2, SNX14, SNX3, SPATS2, SPIDR, SPTBN1, SRGN, SRPK1, SRPK2, SSBP3, ST3GAL3, ST6GAL1, STX5, SUB1, SZRD1, TAC4, TBCD,
TBL1X, TENM1, TET3, TFG, TMCC1, TMEM131, TMEM131L, TMEM135, TMOD3, TNFAIP8, TNFRSF1B, TNPO1, TNPO2, TNPO3, TNRC18, TOP2A, TPGS2, TPM4, TPX2, TRA2B, TRIM24, TRIM27, TRIM33, TRPC4AP, TSC22D2,
TTC28, TTLL10, TWSG1, TYW1B, UBA52, UBAP2, UBE2D2, UBE2K, UBE2L3, UBE2Z, UBN1, UBXN2A, UCK2, UFD1, UQCRH, URI1, USP14, USP15, USP24, USP32, USP37, USP8, UTP6, VAPA, VCL,
VDAC2, VEZT, VPS13C, VTI1A, WDR20, WDR26, WDR47, WRN, WSB1, XPNPEP1, XRCC6, YARS1, ZBTB43, ZFAND3, ZFC3H1, ZFYVE9, ZHX3, ZMYND8, ZNF326, ZNF800, ZNF804B
